AE-56-SL06_0.01uM
Homo sapiens, Harmonizome dataset NIBR DRUG-seq U2OS MoA Box Gene Expression Profiles

Dose=0.01uM, 4,5-Dibromo-2-(m-tolyl)pyridazin-3(2H)-one, SOD1 gene inhibitor targeting SOD1 (Novartis, 24997402)

Link: https://pubchem.ncbi.nlm.nih.gov/compound/24997402
Set type: drug perturbation
Association: gene-drug perturbation associations by differential expression of gene following drug perturbation
Measurement: gene expression by RNA-seq

Increased expression (1):
BCR
